TRAPPC4
Homo sapiens, Harmonizome dataset CM4AI KOLF21J CRISPRi Gene Perturbation Atlas

trafficking protein particle complex 4.  (NCBI Entrez Gene Database, 51399)

Set type: gene perturbation
Association: gene-gene perturbation associations by differential expression of gene A following perturbation of gene B
Measurement: gene expression by RNA-seq

Increased expression (371):
TDRD12 ITGA11 AMOT CSRNP1 CA3 ZNF449 SMIM18 DOC2B S100Z LHCGR CLEC4A ACE ZFP69 CDKL4 CNTN3 HSD17B8 C1QTNF3 EMP1 PIWIL3 CCDC62 CD86 ZNF805 OAS3 KDM6B ADAM8
TMEM229A C1orf116 H4C2 CARD10 DNAH2 ETFBKMT H3C4 ECE2 TMEM269 PLPP7 STK31 CCDC192 PCDHGB7 DIO2 GTF2IRD2B KCNK2 HIC1 EFCAB5 SLC14A2 TSPOAP1 CD96 BAIAP3 MICALL2 LOC102723564 REEP1
SLC25A45 VSTM2A CLEC19A CTRC PON3 SPINK6 PDYN RSPH6A SLC35G5 RXFP1 FAM24B PLXDC1 CYB561D1 BMP1 DDN GJB5 LMO1 SYNDIG1L OR7A17 CPB2 C16orf86 ZBTB32 GMNC LRRIQ4 NPIPA5
LRRC66 MRO IL2RB DIO3 PRDM13 SPACA5 FAM110D MPP4 LOC105378220 FRRS1 OR1L8 MSS51 FOXR1 PAX2 GFAP DPYD SPOCD1 ASMT SLC30A2 KCNMB1 MYCT1 MYOM2 CEP19 ARHGEF15 TNFAIP3
C11orf87 TRPV2 PTGER3 RPH3A ADAMTS9 FAM90A12 HEY1 SRGN FIMP1 SLC2A4 MUSTN1 APOBEC3G RAB36 CMKLR1 SMTNL2 MAGIX SPATC1 F3 GUCA1B SDR16C5 HNF1B MMD2 ZNF225 OTOA LY6S
MAP3K4-AS1 CSP2 OR52P1 TAFA1 DEFB131B TERB1 FLACC1 NTMT2 PLAAT2 CCN5 SMIM38 TMEM275 NIBAN3 ELAPOR1 EFL1 NPIPB7 ARMC12 C5 SPDYE6 SLC22A14 ANGPT4 LTC4S ZNF283 ZNF285 ABCC3
ESS2 ABCC8 INHBC JOSD2 PDE6A CHADL FGF23 EQTN SLC6A1 ELAVL3 SCRG1 NPIPB11 C7orf57 BARX1 GJD3 NPFF ADGRB1 SCN7A MC1R HBQ1 S1PR5 MTMR9 TMEM236 CD44 MAL
MTNR1B PCDHA9 SLC5A2 MEMO1 HOGA1 DGCR6 PCP2 SCML1 KLF5 INHA GOLGA6B TMEM204 CLEC4G CBX8 CYS1 POU2AF1 PCDHGA5 PCDHGA7 PCDHGA1 DXO FAM222A CXCR4 C10orf120 EBF2 ATP6V0A4
CCDC159 FNDC9 TSNAXIP1 SLA2 DNAJB13 PAMR1 TTLL11 OXGR1 DNAH10 AMIGO2 ZDHHC11B KLRB1 LMOD3 MUC19 IL15 KLHL17 FAIM2 EXD1 SERPINB8 PLA2G2A MEIS2 PCDH20 MEPE SFTA2 SMPD3
CCDC177 CCDC178 GSDMA CFI PHOX2A ANAPC2 MYLK3 CFAP126 CNGB3 SIAH3 KLK4 SPATA9 ABCB5 CFAP61 ITGB4 ZC3H12D EPHA5 SIGLEC15 USP19 CDH26 DCX TRIM7 TRIM3 EXTL1 ZC4H2
GGN STOML3 ZNF404 IL32 GPRC5A ANGPTL7 CPTP RNF146 TGM5 CHP2 SYTL5 PDGFB PRAP1 SULT1C4 GHR GALNT4 PSTPIP1 GAD1 MIXL1 NKD2 FAM161B TPRX1 PRSS22 SMCO3 PSD2
PRG2 DBH DCST1 APOA1 IRX5 SPINT4 MS4A12 PNMT SP100 ENDOD1 RAB3IL1 C3orf49 DAND5 SLC24A5 LPAR6 AZIN2 ANKRD37 NEURL1B FRS3 ANKRD33 MPZL3 LRRC20 TUBB4B TOGARAM2 AKR1A1
PRKD3 EDC3 PROCA1 KCTD15 REX1BD CEP128 HCFC2 PRKD2 SCN1B CALB2 S1PR3 NHERF1 LRRC47 UBP1 ZDHHC5 EBAG9 NFATC4 FAM178B CDKL3 LRFN4 POMT2 PAAF1 SCHIP1 TXNIP PHF2
ARMC7 MB21D2 TCOF1 AACS INO80D TRPC4AP SLC52A2 TRIM35 DENND2D TTBK1 CBR3 FARSB BICD2 OGFOD2 TECPR1 PTPRS ZFPM1 RPF1 CHD4 CDK7 SLC12A2 RDX CCZ1 AFF3 YIPF6
C14orf93 PIMREG GOLGA4 SPICE1 CNN1 NBEAL1 MNS1 SLC45A4 C5orf24 LEMD2 ZNRF2 CERS4 ITPA STC2 SLC25A43 PHF8 EEFSEC SLC25A27 TP53I13 TYW2 KANK2

Decreased expression (163):
SCARF2, TSC22D3, GEMIN8, ATG16L2, THAP6, PGM2, NPIPB4, MROH7, HIP1R, TRIB3, MRAP, AFAP1L2, SHISA4, SIAE, SATL1, HDAC10, KLHDC9, CATSPERB, NOMO2, SHROOM1, NAP1L5, ASIC1, OSMR, FOXL2, RTL4,
SMIM29, LRATD1, NOTCH2NLA, RAB3A, CD247, COQ6, SCUBE2, TINAGL1, PROK2, MTCP1, NYAP1, CCDC149, L3HYPDH, TMEM256, RAN, MYD88, RPL14, ITPKC, TVP23A, ARHGEF17, KLHL21, RPLP2, BICD1, EDNRA, PDE4D,
CRELD1, ALG9, PIP4P1, SOCS7, SEMA3F, SUCLG2, KDM8, TBC1D25, NME9, CCNE2, TLCD3B, DUS3L, KCNQ1, ZNF23, TRIM9, UBTD2, TMCC3, KDM3B, LSM5, UBR1, CNOT7, SARNP, DDX25, SIN3A, MAD1L1,
HMGCS1, DUT, SPEN, RPS6, MRPS21, POLR3A, CSPP1, BNC2, MOB1A, ZNF605, CRLF1, H2AC11, DDIT4, CNTN4, EEF1B2, RPSA2, COX4I1, TIA1, SEZ6L2, RAB18, ARPC1A, BCAS3, SHQ1, NAT10, PSD3,
ADSL, SAYSD1, RASGEF1A, ZNF383, CPXM1, GABPB2, ZNF415, ADCK5, ARL16, TOX2, PPARGC1A, ERVK3-1, ZNF549, LRRC58, UNC5B, SESN1, PRKAG2, DENR, SBNO1, CPT1A, MTNAP1, SLC5A6, ZNF793, MTM1, BMPR2,
PDE4C, TEKT3, YAF2, H2BC18, PTH2R, CPN1, DOCK10, KIF3A, WASHC3, RASL11B, ZBTB41, HEMK1, DEPDC7, ICAM1, ZNF487, TMC7, TM9SF1, CA10, LY6G5B, COX18, MANEA, PSMA2, ERICH5, SPRY3, BIN1,
CCND1, RPL32, MAPKAPK2, MTMR12, TMEM254, CAPZA2, FRMD4B, SGPP1, GOLGA2, MTSS1, IRF1, ADAMTS10, RPS12
